Modules of co-essential genes from genome-wide CRISPR screens of cancer cell lines (Wainberg and others, 2021)
Organism: Homo sapiens

Module 480 (enriched for regulation of Rho protein signal transduction): ALPI, ALS2, C1orf174, FUT7, LRRC27, TIAM2, WNT10A
Module 481 (enriched for regulation of immune response): APOA2, ARHGAP30, ARHGEF11, ATP1B1, C1orf105, C1orf61, CCDC181, CD1B, CD5L, DCST1, DCST2, DEDD, DNM3, DPT, EFNA4, ETV3L, FCGR2B, FCGR3A, FCRL3, FCRL4, FCRL5, FMO2, FMO3, GBA, GPA33, GPR52, HAPLN2, HFE2, ITLN2, LRRC52, MUC1, MYOC, NES, OR10J5, PAQR6, PEAR1, PVRL4, RAB25, RRNAD1, RXFP4, RXRG, S100A12, SELL, SELP, SEMA4A, SLAMF1, SLAMF7, SLC25A44, SLC9C2, SWT1, SYT11, THBS3, TMCO1, TMEM79, TNFSF4, TOR3A, TRIM46, TSACC, TTC24, UBQLN4, VAMP4, VANGL2, XCL1
Module 482 (enriched for miRNA binding): ADPRHL2, AGO1, AGO3, AGO4, ATPIF1, AZIN2, BEST4, BSDC1, C1orf210, C1orf228, CCDC28B, COL8A2, DCDC2B, DNALI1, FAAH, FABP3, FAM167B, FAM229A, FAM76A, FNDC5, GJA4, GJB3, GJB4, GPR3, HCRTR1, HPCA, IQCC, KDF1, KIAA0319L, KNCN, LAPTM5, LCK, MARCKSL1, MPL, MUTYH, NKAIN1, PEF1, PTCH2, RIMS3, S100PBP, SH3D21, SLFNL1, TEKT2, TMEM39B, TSSK3, TXLNA, ZBTB8A, ZMYM1, ZNF362, ZNF684, ZNF691, ZSCAN20
Module 483 (enriched for defense response to Gram-negative bacterium): C1orf229, DEFA4, MR1, OR10J5, POGK, PRKAB2, RGS16, RNASEL, TNFSF4
Module 484 (enriched for apical part of cell): C1orf234, CHL1, CLIC4, FABP3, IFIT5, SERPINA1, SLC25A34, SLFN12L, WNT4, ZMYM1
Module 485: C1orf53, FCGR3B, OR5H14, RGS9BP
Module 486: ACTL9, C1orf74, DIO2, EGLN3, KRTAP6-1, PNMA1
Module 487 (enriched for O-glycan processing): ACTRT3, APOD, ATP11B, B3GNT5, BDH1, C3orf70, CAMK2N2, CHRD, CLCN2, CRYGS, DGKG, DVL3, ECE2, EHHADH, FAM131A, GHSR, GPR160, HTR3D, KCNMB3, KLF7, LAMP3, LRRC31, LRRIQ4, MAGEF1, MAP3K13, MAP6D1, MCCC1, MFI2, MFSD1, MUC20, PHC3, PLD1, RTP2, SAMD7, SCHIP1, SELT, SERPINI1, SKIL, SLC51A, SLC7A14, TBCCD1, TCTEX1D2, THPO, TMEM207, TMEM212, USP13, VWA5B2, XXYLT1, ZNF639
Module 488 (enriched for DNA damage response, detection of DNA damage): C21orf2, CASP2, CCP110, CEP44, CEP97, CNTROB, ENO1, KATNB1, KIAA1430, KIF2A, NEK1, PCM1
Module 489 (enriched for DNA-directed 5'-3' RNA polymerase activity): C21orf59, DPAGT1, GPN3, PDRG1, PFDN2, PFDN6, POLR1C, POLR2I, POLR3K, SOD1, TBCB, URI1, VPS25, WDR92
Module 490 (enriched for inactivation of MAPK activity): C22orf42, CDC73, NCF2, NUAK2, OR14A16, RGS4
Module 491: C2CD2, DENND6A, DSPP, GATSL2, OCM2, RBBP6
Module 492 (enriched for cholesterol efflux): ABCG4, ADAMTS15, ADAMTS8, APOA1, BACE1, BLID, C11orf45, C11orf88, C2CD2L, CCDC153, CLDN25, CRYAB, DSCAML1, FOXR1, IGSF9B, MFRP, MPZL2, MPZL3, NLRX1, OAF, OR6X1, PDZD3, PHLDB1, TECTA, THYN1, TMEM136, UBASH3B, UPK2, VSIG2, ZNF202
Module 493: AES, APC2, ATP8B3, C19orf10, C19orf24, C19orf26, C2CD4C, CELF5, CSNK1G2, DIRAS1, EFNA2, ELANE, FGF22, GAMT, GRIN3B, GZMM, IZUMO4, KISS1R, LPPR3, MEX3D, MIDN, MIER2, MISP, MOB3A, MUM1, OAZ1, PALM, PCSK4, PLEKHJ1, PLIN3, PLK5, PPAP2C, R3HDM4, REEP6, RNF126, SCAMP4, SEMA6B, SGTA, SHC2, TCF3, THOP1, TMEM259, TMIGD2, TPGS1, UQCR11, ZNF554, ZNF555, ZNF556, ZNF77
Module 494: AAR2, C2orf43, CD83, DENND4B, ELOVL2, GFOD1, GMPR, KDM1B, MBOAT1, NEDD4L, NEDD9, PUS7, TBC1D7, TMEM170B
Module 495 (enriched for structural constituent of eye lens): ABCB6, ACADL, CHRND, CPO, CRYGA, CRYGB, CTDSP1, CXCR2, ERBB4, FAM134A, FBXO36, GPBAR1, LANCL1, MARCH4, MOGAT1, MREG, OBSL1, PECR, PNKD, SCG2, SLC11A1, TMBIM1, TMEM169, TMEM237, TRAK2, VIL1, WNT10A
Module 496: C2orf83, IFT27, NAIF1, PAM16, PRSS42, STAP2, TOB2
Module 497: C2orf91, C3orf14, HSD17B11, ICAM4, MSC, OLFM4, TTLL6
Module 498 (enriched for calmodulin-dependent protein kinase activity): ATP2B2, C3orf20, CAMK1, CAMK1G, CAND2, CAPN7, CIDEC, CPNE9, CRBN, FANCD2OS, FGD5, GHRL, IL17RE, IQSEC1, IRAK2, LHFPL4, MKRN2, NUP210, OGG1, PPARG, PRRT3, SH3BP5, SLC6A1, SLC6A11, TATDN2, TMEM40, TTLL3, WNT7A, XIRP1
Module 499 (enriched for protein kinase activator activity): C3orf22, DBF4B, EIF3L, ETV7, RAB17, ZIK1
Module 500 (enriched for oligodendrocyte development): C3orf33, EIF2B5, RPL28, TAF3, TRIM59
Module 501 (enriched for chloride transport): ANO9, C3orf43, HDGFL1, SLC35B1, ZNF821
Module 502: ACTRT3, ARHGEF26, B3GALNT1, BCHE, C3orf55, C3orf80, CLDN11, CPB1, DVL3, EIF2A, ERICH6, GHSR, GPR160, GPR171, IGSF10, KLF7, LRRC31, LRRC34, LRRIQ4, MFSD1, MLF1, NCEH1, NLGN1, PHC3, PLD1, PPM1L, SAMD7, SCHIP1, SELT, SERPINI1, SERPINI2, SI, SKIL, SLC2A2, SLC7A14, SLITRK3, VEPH1
Module 503 (enriched for keratan sulfate biosynthetic process): ABHD10, ADCY5, ALDH1L1, ARHGAP31, ARL13B, ASTE1, B4GALT4, BFSP2, BOC, C3orf27, C3orf52, C3orf56, CCDC37, CCDC80, CD200R1, CD47, CD96, CDV3, CHCHD6, CHST13, CHST2, CLDN11, CLDND1, COL8A1, DNAJB8, DZIP3, EFCAB12, ESYT3, FAM162A, FILIP1L, FSTL1, GCSAM, GP9, GPR128, GPR15, GRAMD1C, HMCES, IFT122, IFT57, IMPG2, KIAA1257, KLF15, KY, LNP1, LSAMP, MAATS1, MGLL, MINA, MYLK, NMNAT3, NPHP3, NR1I2, NXPE3, OR5AC2, OR5H2, OR5K1, OR5K3, PARL, PARP14, PARP15, PCNP, PLCXD2, PODXL2, PROS1, PTPLB, RBP1, RETNLB, RHO, ROPN1B, SEMA5B, SENP7, SIDT1, SLC12A8, SLC15A2, SLC35A5, SLC41A3, SLC9C1, SNX4, ST3GAL6, STX19, TAGLN3, TBC1D23, TMCC1, TMPRSS7, TPRA1, TXNRD3NB, UPK1B, UROC1, WDR5B, ZBED2, ZNF80, ZPLD1, ZXDC
Module 504: ANKRD37, C3orf67, NUP210, ORM2, PIN1, TUBGCP2, UBE2E1
Module 505 (enriched for outflow tract morphogenesis): AADAT, ADAM29, C4orf27, FAM218A, IL15, MFAP3L, NPY1R, NPY5R, SPOCK3, TET2, TMEM192
Module 506 (enriched for biomineral tissue development): AFP, ALB, AMBN, AMTN, ARL9, ARSJ, C4orf17, C4orf22, C4orf26, C4orf33, C4orf36, CCNI, CDKL2, CDS1, CXCL3, CXCL9, CYP2U1, DMP1, EGF, ENAM, ENOPH1, FAM47E, FDCSP, GK2, GNRHR, GSTCD, HADH, HNRNPDL, HPSE, NAA11, NAP1L5, NPFFR2, OTUD4, PARM1, PF4, PROL1, PRR27, RASGEF1B, RUFY3, SCARB2, SPATA18, STAP1, SULT1B1, THEGL, TMEM150C, TMPRSS11B, TMPRSS11E, UGT2A1, UGT2B4, UGT2B7, ZGRF1
Module 507: AADAT, C4orf46, C4orf51, CBR4, CLDN24, ETFDH, GLRA3, KLHL2, MARCH1, SAV1, TRIM61, UCP1, VEGFC
Module 508: C4orf47, GIPR, PDGFC, SCOC, SH3GLB1, UBE2E1, UTS2B
Module 509: ABCA2, AIF1L, AK1, AK8, ASB6, C5, C9orf16, C9orf50, C9orf9, CAMSAP1, CARD9, CCBL1, CCDC183, CERCAM, CIZ1, CLIC3, CNTRL, DBH, DPP7, EGFL7, ENTPD2, FAM73B, FAM78A, FBXW5, FNBP1, GFI1B, GLT6D1, IER5L, LAMC3, LCN12, LCN15, LCN2, LCN6, LCN8, LHX3, LRRC8A, LRSAM1, NPDC1, NRARP, NTMT1, OBP2A, OR1J4, PHF19, PHPT1, PHYHD1, PIP5KL1, PKN3, PPAPDC3, PPP1R26, PTGES, PTGES2, RABEPK, RALGDS, RNF224, SARDH, SDCCAG3, SETX, SH2D3C, SH3GLB2, SOHLH1, SPTAN1, SSNA1, STKLD1, TBC1D13, TMEM210, TMEM8C, TOR1A, TOR1B, TRAF1, UAP1L1, UCK1, USP20, WDR38, ZBTB43, ZDHHC12, ZNF79
Module 510: ACOT12, ADAMTS6, ANKRD34B, ANKRD55, ARHGEF28, ARSB, ARSK, ATG10, ATP6AP1L, BHMT, BHMT2, C5orf30, C5orf64, CAST, CD180, CDC20B, CRHBP, DMGDH, ERAP1, ERBB2IP, F2R, F2RL2, FAM151B, FAM159B, FAM169A, FAM81B, FST, GAPT, GPR98, GZMK, IL31RA, ITGA2, JMY, LYSMD3, MAST4, MCCC2, MCTP1, MIER3, MTX3, NDUFAF2, NDUFS4, POU5F2, PPAP2A, RAB3C, SETD9, SGTB, SLCO4C1, SMIM15, SNX18, SPZ1, TRIM23
Module 511 (enriched for multivesicular body assembly): C5orf46, CHMP2B, GTF2H2, KLHL28, SMC6, SNF8
Module 512: BIN3, C5orf58, CALB2, GLYATL2, HIST1H4I, IGFL1, LCORL, LYAR, MGST1, POLI, PRRC1, RPP25, SEC11C, TBC1D19, ZNF611
Module 513: C5orf60, KCNE4, PLEKHB2, PLGLB2, TRIM61
Module 514: ABHD5, ANKRD28, C5orf63, CCL20, EFHD1, PDZD7, SHISA5, ZNF460
Module 515 (enriched for homophilic cell adhesion via plasma membrane adhesion molecules): ARHGEF37, C5orf66, CAMK2A, DOK3, JAKMIP2, LIX1, PCDH12, PCDHA12, PCDHA13, PCDHA5, PCDHA6, PCDHA7, PCDHB11, PCDHB13, PCDHGA10, PCDHGA2, PCDHGA4, PCDHGA5, PCDHGA6, PCDHGB1, PCDHGB2, PCDHGB3, PCDHGB4, PLAC8L1, SOWAHA
Module 516 (enriched for peptide antigen binding): C6orf10, CD47, CFHR1, GULP1, HLA-DQA1, HLA-DQB1, HLA-DRB1, HLA-DRB5, SLPI, TYROBP
Module 517 (enriched for vasculogenesis): C6orf118, C6orf99, CCR6, CNKSR3, ERMARD, FNDC1, FRMD1, FUCA2, GPR31, KIF25, LPA, PARK2, PLG, PNLDC1, QKI, RPS6KA2, SFT2D1, T, THBS2
Module 518: ARGFX, C6orf195, C9orf117, GP2, HGF, PTPRF, TNFSF15
Module 519 (enriched for neuronal action potential): C6orf229, DPP8, ENKUR, P2RX3, PRG2
